# LJP007 HEPG2 24H-CGP-60474-0.12

Organism: Homo sapiens
Source: Enrichr library LINCS L1000 Chem Pert
Set type: genes differentially expressed after treatment with a drug or compound
Resource: https://clue.io/

Up-regulated or higher (55):
- PHLDA1 (pleckstrin homology like domain family A member 1)
- CLEC2B (C-type lectin domain family 2 member B)
- LTBP1 (latent transforming growth factor beta binding protein 1)
- STAT1 (signal transducer and activator of transcription 1)
- UBE2N (ubiquitin conjugating enzyme E2 N)
- SAMHD1 (SAM and HD domain containing deoxynucleoside triphosphate triphosphohydrolase 1)
- DUSP10 (dual specificity phosphatase 10)
- SCD5 (stearoyl-CoA desaturase 5)
- SKAP2 (src kinase associated phosphoprotein 2)
- MEIS1 (Meis homeobox 1)
- ADCY1 (adenylate cyclase 1)
- BAG2 (BAG cochaperone 2)
- KCNJ16 (potassium inwardly rectifying channel subfamily J member 16)
- CDV3 (CDV3 homolog)
- IL2RB (interleukin 2 receptor subunit beta)
- ID4 (inhibitor of DNA binding 4)
- TMPRSS3 (transmembrane serine protease 3)
- ADD3 (adducin 3)
- IFI44L (interferon induced protein 44 like)
- WFDC2 (WAP four-disulfide core domain 2)
- SSX1 (SSX family member 1)
- TNFSF10 (TNF superfamily member 10)
- DMD (dystrophin)
- SLC39A8 (solute carrier family 39 member 8)
- FOLR1 (folate receptor alpha)
- EGR1 (early growth response 1)
- CCR7 (C-C motif chemokine receptor 7)
- CCT2 (chaperonin containing TCP1 subunit 2)
- MAP7 (microtubule associated protein 7)
- TNC (tenascin C)
- COL2A1 (collagen type II alpha 1 chain)
- IFI44 (interferon induced protein 44)
- OAS2 (2'-5'-oligoadenylate synthetase 2)
- HSPB8 (heat shock protein family B (small) member 8)
- AGL (amylo-alpha-1,6-glucosidase and 4-alpha-glucanotransferase)
- IFI16 (interferon gamma inducible protein 16)
- STC1 (stanniocalcin 1)
- BCL2 (BCL2 apoptosis regulator)
- UCHL1 (ubiquitin C-terminal hydrolase L1)
- HERC5 (HECT and RLD domain containing E3 ubiquitin protein ligase 5)
- LAPTM4B (lysosomal protein transmembrane 4 beta)
- IL2RG (interleukin 2 receptor subunit gamma)
- NIBAN1 (niban apoptosis regulator 1)
- EGFL6 (EGF like domain multiple 6)
- G0S2 (G0/G1 switch 2)
- WT1 (WT1 transcription factor)
- ISG15 (ISG15 ubiquitin like modifier)
- APOBEC3G (apolipoprotein B mRNA editing enzyme catalytic subunit 3G)
- PRSS21 (serine protease 21)
- OAS1 (2'-5'-oligoadenylate synthetase 1)
- EPCAM (epithelial cell adhesion molecule)
- FKBP11 (FKBP prolyl isomerase 11)
- IFITM1 (interferon induced transmembrane protein 1)
- DEFB1 (defensin beta 1)
- TXNL4B (thioredoxin like 4B)

Down-regulated or lower (60):
DPYSL2 TAX1BP3 SCAND1 ATP1B1 CLTC CDC20 KPNA2 PCLAF CDK1 MREG GSN BCL6 SNRPB CCNB2 TGFBR2 PCNA TXLNA CDC25B AHNAK2 CCNB1 CKS2 ATP2A3 WDR7 CEACAM5 MRPL12
ERBB2 MARCKS TUBB4B PTPRE LTF KRT14 FSTL1 HMOX1 DDX39A MFAP5 PID1 C1QA S100P MYH10 ID1 CXCL12 TYMS SGCE HSPA8 CEBPA H2AZ1 KRT6B MCAM HMGCS1 CHGB
RNASE4 C3 TSPAN13 EFNA1 DPT TIMM9 PTPRN2 PNP JMJD6 RASSF2
